Organism: Mus musculus
Source: Enrichr library RNAseq Automatic GEO Signatures Mouse
Set type: genes differentially expressed between conditions of a GEO RNA-seq study

Up-regulated or higher (250):
Fam174b, Pls1, Gli3, Echdc2, Adamts9, Mpp2, Ahr, Nalcn, Igfbp3, Smpdl3a, Ifitm3, Chst11, Clmb, BC067074, Plac8, Sema6a, Fbln2, Xkr7, Fetub, Cntfr, Hmgcll1, Aldh1a7, Jph4, Cxadr, Apol7b,
Adamts3, Itga7, Svep1, Aebp1, Col8a1, Cybrd1, Tm4sf1, Igsf3, Unc80, Gcg, Cdh4, Ppargc1a, Mcc, Glce, Col18a1, Enah, Adamts12, Elovl5, Col9a1, Scml4, Ccnd2, Cdh2, Nebl, Tmem229b, Fam184b,
Gna14, P4ha3, Septin6, Tcaf2, Ldlrad4, Cntnap5a, Kcnk2, Ltbp1, Col4a4, Clca3a2, Hey2, Sertad4, Astn2, Cspg5, Elovl2, Pipox, Plekha6, Enpp1, Cers6, C1ql1, Ptn, Loxl2, Net1, Col4a3, Tenm2,
Gfap, Tagln2, Plch1, Sorbs2, Zfp521, Pitpnc1, Mest, Cacna1c, Slc4a4, Elf4, Xpnpep2, Erap1, Pde4d, Cpne2, C1qtnf1, Bhlhb9, Smarca1, Nwd1, Ppp1r3b, Hacd4, Ednra, Myof, F11r, Tes, Gpc6,
Pld5, Hbegf, Npas3, Msi2, Pik3cb, Pcdh18, Col11a1, Tmeff2, Ptprg, Igf1, Sfxn1, Wwc1, Prss35, Tecta, Olfml2b, Sema3d, Heph, Arhgap20, Ptk7, Hook1, Il33, Zeb1, Lratd2, Map2, Thbs3,
Enpep, Aldoc, Olfml3, Fbn2, Wls, Cgnl1, Peak1, Veph1, Slc38a3, Gask1a, Hivep3, Acsl6, Sez6, Foxs1, Pcdh8, Bnc2, Gpr85, Lgals3, Crispld1, Aldh1a1, Cd109, Plxna2, Tgfb2, Homer2, B3gat1,
Kcnn4, H2bc11, Pmm1, Pdgfd, Il4ra, Myh15, Prps2, Col12a1, Fkbp7, Acvr1, Dlgap1, Smoc1, Prkg1, Slco1c1, Cpq, Tbc1d10a, Gm27027, Adhfe1, Epyc, Rlbp1, Spats2l, Scn3a, Mpzl2, Slitrk1, Bicc1,
Hbb-bs, Ctxnd1, Sema3c, Shc2, Hba-a2, Sod3, Ebf2, E130114P18Rik, Zfp827, Krt23, Ndnf, F3, Hpca, Zpld1, Vcan, Adgrl3, Klhl29, Col9a3, Serpinb6c, Colec12, Colgalt2, Wfdc18, Egfr, Tlr3, Dlx1,
Enho, Cobl, Vill, Adam12, Etv4, Gm7694, Thsd1, Lbh, Plce1, Cldn1, Gprin3, Atp1b2, Alox12, Kctd14, Adcy7, Tceal3, Sema4b, Itga1, Slc1a3, C2, Tgtp1, Sulf1, Fibin, Nhs, Krt15,
Cacna1e, Parp8, Osmr, Pcdh19, Hs3st3b1, Pcdhac2, Syndig1, Olfml2a, Maml2, Notch2, Mmd2, Gjb6, Irgm1, Mia, Rnf150, Timp1, Dbi, Prr5l, Sh3kbp1, Arl4c, Flrt3, Sostdc1, Csmd1, Mlc1, Vldlr

Down-regulated or lower (250):
Epha5, Idi1, Rhpn1, Sdk1, Pmp22, Baz1a, Rab8b, Rab38, Pmp2, Rhobtb3, Hsd17b7, Idi1-ps1, Mal, Met, Nkd1, Gm13453, Disp1, Smco3, Mme, Sema5a, Metrnl, Prr15, Sh3d19, Nod2, Wwp1,
Sirt2, Snx7, Kif19a, Cuedc2, Tead4, Sertad1, Rai14, Otud7b, Qki, Il34, Ddah1, Kremen1, Kras, Gldn, Tkt, Ppm1l, Sptlc2, Gal3st1, Sbspon, Npr3, Piwil1, Ostf1, Twnk, Magix, Itga6,
Defb20, Ptpre, Egfl8, Abca12, Carns1, Cldn12, Hsd17b12, Cc2d1b, Nek1, Insc, Usp6nl, Ppp1r14c, Tnfaip8l1, Wdfy2, Bcl7a, Tmem38b, Myh14, Rasgef1a, Pals2, Peds1, Ctnnal1, Msmo1, Plekha4, Lrrtm4, Mvb12b,
Pim3, Mlip, Cerk, Pcyt2, Aacs, Tll1, Pank3, Dusp18, Dmd, Chdh, Fbxo25, Magi2, Fam53b, Lurap1, Kmt5a, Plekha1, Efhd1, Ado, Tmem134, Shroom1, Rnf103, Gsdme, Tmem245, Kcnk1, Fgf4,
Srd5a1, Abhd3, Csrp2, Plaat3, Cux1, Fdft1, Lrrc8b, Cilk1, Mgat3, Prkcq, Napepld, Elovl1, Wscd2, Dct, Nes, Fdps, Vat1l, Cnp, Mvk, Pmvk, Sh3gl3, Als2, BC049715, D630003M21Rik, Peli2,
Celsr2, Rnf128, Sqle, A730049H05Rik, Ccn3, Mycn, Acsl3, Hmgcs1, Mbp, Gypc, Atp10b, Auts2, S100a3, Acss2, Ly6g6d, Sptbn5, Plekha7, Sc5d, Glod4, Nsdhl, Sema6c, Ypel2, Syde2, Mgll, Hmgcr,
Nr4a2, Radil, Mical3, Prrg3, Egr2, Gnai1, Fryl, Efcc1, Shtn1, Rasal2, Alad, Cldn19, Serpinb6b, Rnf141, Sh3tc2, Shc4, Crppa, Spart, Chn2, Rtkn, Stard4, Wasf1, Selenoi, Cd82, Cemip2,
Cd9, Arrdc3, Elovl6, Mboat1, Tspan17, Smtn, Prss12, Plekhg5, Rb1, Thtpa, Pacs2, Eps8l2, Rap2a, Grb14, Sack1f, Pard6b, Ccn4, Rnf213, Satb1, Pea15a, Map4, Cdc42ep1, AC109138.1, Septin8, Mvd,
Atxn1, Samd8, Mob3b, Slc6a1, Emp2, Cyp51, Deptor, Osbpl1a, Zfyve19, Fhl3, Stk39, Kazn, Cpeb2, Cdc42ep3, Megf9, Tdrd6, Ptpdc1, Plekhf1, Arhgef10, Cryab, Tiparp, Depdc7, Lcorl, Mras, Plekhg3,
Nemp1, Sema4c, Emid1, Cab39l, Tspan15, Gm8623, Ecscr, Kif13b, Lamp5, Plp1, Pllp, Utrn, Ppp1r16b, Slc36a2, Ss18l2, Ldlr, Cyld, Ston1, Epb41l2, Plxnb3, Plekhg2, Hecw2, Chp2, Scrib, Zfp276

Gene list: Sciatic Nerves Zeb2Cko Control GSE74381 1
Study: GSE74381
